PRR14L
Homo sapiens, Harmonizome dataset CM4AI KOLF21J CRISPRi Gene Perturbation Atlas

proline rich 14-like.  (NCBI Entrez Gene Database, 253143)

Set type: gene perturbation
Association: gene-gene perturbation associations by differential expression of gene A following perturbation of gene B
Measurement: gene expression by RNA-seq

Increased expression (252):
RGS11, SLC9A2, KNG1, BTLA, CD300A, LRG1, SLC28A1, TSPAN1, MYOM3, HPCAL4, TTC9B, USH1C, CXCR4, CCL28, UPK3A, CFAP74, ULBP1, EMP1, GABRD, ALOX15, GOLGA8N, THEMIS, SLC22A4, GALR3, ARHGAP40,
SLC26A9, PI16, ZSCAN5B, OXT, AIPL1, LAX1, CHRNB2, UPK3B, KCNU1, TMEM212, NRN1, ACR, IL18R1, FPR3, LGI4, ANKK1, SCN2B, AADACL3, SLC22A13, BACH2, C2orf80, USP50, C3orf22, CCSER1, UBE2U,
PNMA5, OCSTAMP, IFNE, MEIKIN, IGFL3, HEATR9, PLIN1, SPINK4, NXPH3, NDST4, OR52E8, FAM240C, PNLIPRP1, CEACAM8, TBC1D3L, TMPRSS3, BDKRB1, FCMR, FAM90A24, OR51M1, CLEC6A, LTA, PRG3, ROPN1L, SPATS1,
KIF1C-AS1, LOC122526780, TMEM238L, SERTM2, GLYATL1B, STPG3, MAJIN, TERB1, LBHD2, NECTIN4, SELP, FOXD4L5, COX8C, NPIPB8, DNASE2B, NR1I3, ARHGAP9, BBS9, CHRD, TUBA3E, PCDHA5, RAB44, RLBP1, LOC390937, ERAS,
TACSTD2, C1orf162, NPIPB7, GPR84, SAMD11, C7, TACR2, S100B, SLC12A3, INSRR, LSP1, MIA, IL5, KLF14, NWD1, APOH, CDHR5, SLC6A11, NPFFR1, SH2D4B, FAM209A, FAM209B, DRD3, CCL15, HRCT1,
PDZRN4, ANKRD61, CPSF4L, ZNF366, IL17REL, TMEM132E, TSNAXIP1, ZSCAN4, RFPL1, RNF112, HSD17B13, ADGRA1, BTNL2, FSHR, FSHB, DCT, DCN, LEUTX, PHGR1, OTP, ABI3, ADAM18, CNR2, C10orf105, DRC1,
CSDC2, PGR, CALR3, SPEF1, TRAK1, CRYBA1, AGAP2, CDH17, SLC35E2B, ALDH3A1, CTSW, OR4D1, SLC17A1, PMCH, NAP1L5, MS4A12, CSF3R, CHAD, NEUROD1, LKAAEAR1, RHAG, TMIGD3, IRX4, ASCL3, SUN3,
SPINT4, NUTM2F, FXYD4, CCDC166, CEACAM21, RORC, FXYD3, MAGEB17, CHRDL2, BTBD16, DHRS7C, ACSM5, FGF4, SNAPC1, SFT2D3, ANKS1A, CSPG4, TTC21A, ZNF222, NRG2, BMP8B, NLGN1, GULP1, TTC32, GLRX2,
FLVCR1, HEXD, PLA2G2C, NUDT19, MTHFD1, EFHB, ADGRG3, CYP2B6, KCNRG, NOCT, CASP7, AURKC, FANCA, DDX53, FAM181B, GNL3, MAP4K2, PMVK, SLC26A3, OCA2, MOCS2, ETNPPL, GPR150, GRID2, CCNC,
MKRN1, GCFC2, NSD3, ANO2, DPY19L1, CARD10, CLK3, SPIRE1, KANK2, VPS13C, MTM1, VCPKMT, ACSL3, TRMT13, TCP11L2, TSR2, NRIP1, TULP3, IGSF11, ZNF445, PCK2, CAPN7, ZNF846, ZNF562, PTPRD,
BAHD1, NDUFV1

Decreased expression (100):
- PKLR (pyruvate kinase L/R)
- OR2F1 (olfactory receptor family 2 subfamily F member 1)
- ZNF319 (zinc finger protein 319)
- WWP1 (WW domain containing E3 ubiquitin protein ligase 1)
- DOK3 (docking protein 3)
- PRR14L (proline rich 14 like)
- CD86 (CD86 molecule)
- RAB9B (RAB9B, member RAS oncogene family)
- HSPB2 (heat shock protein family B (small) member 2)
- RAP2A (RAP2A, member of RAS oncogene family)
- CD164L2 (CD164 molecule like 2)
- SPNS2 (SPNS lysolipid transporter 2, sphingosine-1-phosphate)
- PFDN2 (prefoldin subunit 2)
- TMPRSS7 (transmembrane serine protease 7)
- ALLC (allantoicase)
- FSTL3 (follistatin like 3)
- EGFLAM (EGF like, fibronectin type III and laminin G domains)
- MYBPHL (myosin binding protein H like)
- CFAP299 (cilia and flagella associated protein 299)
- CNIH4 (cornichon family member 4)
- PRDM6 (PR/SET domain 6)
- TUBA4B (tubulin alpha 4b)
- MC1R (melanocortin 1 receptor)
- HAPLN2 (hyaluronan and proteoglycan link protein 2)
- TMIE (transmembrane inner ear)
- PLCXD1 (phosphatidylinositol specific phospholipase C X domain containing 1)
- LBHD1 (LBH domain containing 1)
- HMGCLL1 (3-hydroxy-3-methylglutaryl-CoA lyase like 1)
- SOX8 (SRY-box transcription factor 8)
- SPICP3 (Spi-C transcription factor pseudogene 3)
- APOB (apolipoprotein B)
- SPTBN5 (spectrin beta, non-erythrocytic 5)
- RPS24 (ribosomal protein S24)
- MAMDC4 (MAM domain containing 4)
- LCN2 (lipocalin 2)
- VMO1 (vitelline membrane outer layer 1 homolog)
- ITGB4 (integrin subunit beta 4)
- INCA1 (inhibitor of CDK, cyclin A1 interacting protein 1)
- LRRC43 (leucine rich repeat containing 43)
- CCDC158 (coiled-coil domain containing 158)
- TEX29 (testis expressed 29)
- OPRD1 (opioid receptor delta 1)
- GAS6 (growth arrest specific 6)
- CDC42EP1 (CDC42 effector protein 1)
- TCEANC (transcription elongation factor A N-terminal and central domain containing)
- FBP2 (fructose-bisphosphatase 2)
- GPR171 (G protein-coupled receptor 171)
- ARHGEF37 (Rho guanine nucleotide exchange factor 37)
- TMEM39B (transmembrane protein 39B)
- HMGXB4 (HMG-box containing 4)
- CENPV (centromere protein V)
- EMP2 (epithelial membrane protein 2)
- GID4 (GID complex subunit 4 homolog)
- VSTM4 (V-set and transmembrane domain containing 4)
- CSGALNACT1 (chondroitin sulfate N-acetylgalactosaminyltransferase 1)
- PRDM5 (PR/SET domain 5)
- ZIC1 (Zic family zinc finger 1)
- DNAJC1 (DnaJ heat shock protein family (Hsp40) member C1)
- ACADSB (acyl-CoA dehydrogenase short/branched chain)
- NAP1L1 (nucleosome assembly protein 1 like 1)
- FBRSL1 (fibrosin like 1)
- GNB3 (G protein subunit beta 3)
- KLHL17 (kelch like family member 17)
- KLHL13 (kelch like family member 13)
- HNRNPA3 (heterogeneous nuclear ribonucleoprotein A3)
- RPL13 (ribosomal protein L13)
- RAB22A (RAB22A, member RAS oncogene family)
- GLI4 (GLI family zinc finger 4)
- SPIN3 (spindlin family member 3)
- SLC46A1 (solute carrier family 46 member 1)
- H2AC4 (H2A clustered histone 4)
- TNPO1 (transportin 1)
- POGZ (pogo transposable element derived with ZNF domain)
- DACH1 (dachshund family transcription factor 1)
- KNOP1 (lysine rich nucleolar protein 1)
- COG5 (component of oligomeric golgi complex 5)
- UNC80 (unc-80 subunit of NALCN channel complex)
- SYF2 (SYF2 pre-mRNA splicing factor)
- MKS1 (MKS transition zone complex subunit 1)
- FKBP6 (FKBP prolyl isomerase family member 6 (inactive))
- LYST (lysosomal trafficking regulator)
- RPL28 (ribosomal protein L28)
- HDGF (heparin binding growth factor)
- RORA (RAR related orphan receptor A)
- MACO1 (macoilin 1)
- RBBP4 (RB binding protein 4, chromatin remodeling factor)
- COA8 (cytochrome c oxidase assembly factor 8)
- ZMAT1 (zinc finger matrin-type 1)
- TMA7 (translation machinery associated 7 homolog)
- BPHL (biphenyl hydrolase like)
- CAB39L (calcium binding protein 39 like)
- PRDX6 (peroxiredoxin 6)
- NABP1 (nucleic acid binding protein 1)
- BUB3 (BUB3 mitotic checkpoint protein)
- C14orf93 (chromosome 14 open reading frame 93)
- FBXL12 (F-box and leucine rich repeat protein 12)
- MAP2K3 (mitogen-activated protein kinase kinase 3)
- NEXMIF (neurite extension and migration factor)
- TMEM130 (transmembrane protein 130)
- PLPPR2 (phospholipid phosphatase related 2)
